KLHL4
Homo sapiens, CM4AI KOLF21J CRISPRi Gene Perturbation Atlas, Harmonizome

Up-regulated genes (311):
TGM6, CHRM4, CNGB1, TTC4, SPOCK2, MDGA1, PAX7, H4C12, APOB, OC90, CLDN19, EPS8L1, RBMX2, AIFM3, FRK, TRPV6, TTLL2, CD6, DCUN1D5, TMEM236, SEC23IP, RUFY4, ACTA2, TAF2, CEP295NL,
GOLGA6L4, NPPA, HSPA1L, TMIGD1, CFAP126, CLEC6A, SLC6A4, CYS1, SLC35D3, MYLK2, CPO, PUS7L, MAOB, ZC3H11D, LURAP1L, RFPL2, ANKRD65, ZNF705D, ANOS1, HES3, AKR1B15, KRT8, PIGB, GRM2, OR56B1,
DLD, NECTIN4, ISL1, TSR2, PCDHGA12, AMN, FOXN4, ILK, COX7A1, CCDC83, AMBN, UTS2, DRC1, ADGRE3, LIMK1, ID3, C3orf80, MYO16, RCAN2, MFAP5, SLC39A14, PHOX2A, USH1G, DMRTA1, GUCY2F,
KLK13, OSBP2, LYPD5, CLRN2, HORMAD1, OR5V1, RAB36, GOSR1, TRPC5OS, DUSP8, SMIM5, MYOM3, SLC5A9, SACK1A, TMEM204, CD63, CLCF1, PRB2, C19orf53, LST1, ACOT12, ZNF835, TEX48, SCPPPQ1, WNT16,
TGFBI, CAPN3, TAFA3, OR56A1, FAM131B, KCNJ4, MYO10, SVOP, CTSB, CAND1, LY6G5C, APOBEC4, SRD5A2, GDNF, VN1R1, CFAP119, NPFFR1, LRRN1, SIX2, NANOGNB, SCN2B, ATP1A4, TMEM269, OR56A5, CRHR1,
CCDC150, AGA, TIGD3, C16orf89, BYSL, CRYGB, MAP3K19, ADAP1, DRD2, SNF8, APOA1, INSM1, CD300LG, TYSND1, TTC36, MMP28, FAM131C, TAS2R46, CBLIF, C1orf116, NELFCD, SIGLEC15, CDA, IMPG1, SETSIP,
ARL13A, CLDN34, FOXE3, EIF2S3B, OR52E5, GOLGA6D, ARSF, CLDN14, IQCN, CYP2C19, PDZD2, TMEM92, SLC9A3, HLA-DMB, ZNF436, ZGLP1, ITIH6, GML, ZNF230, H2BW2, OTOF, SLC26A7, ERICH3, RBM24, CCDC24,
COMP, CNDP1, CNTN6, C16orf46, TAS2R19, NADK, CLCN5, TAS2R1, MMRN1, PRODH, CHRNA5, SIGIRR, GAPDHS, EGFL6, TF, FGF8, CRB1, RTN4RL1, CIDEA, C20orf204, TMEM31, LTBP2, DNAI2, SPATA9, ADGB,
LY6G6D, TMPRSS11F, KCNK16, ZFX, CLN8, CYP4A22, WFDC8, GNB2, ARL6IP5, BDKRB1, SCN10A, TRPV2, ECE2, FCGR2A, CIAPIN1, PRAMEF20, EXOC3L1, STMN4, ZDHHC5, SHROOM2, PLEK2, CKAP2L, CXorf58, CPLX4, PLEKHA1,
KYNU, CNTFR, GPR61, SLC2A5, NUPR1, SERPINB8, NATD1, OR52E4, OR52N4, SPAG8, F2, CRYBB3, ISCA1, KHDC1L, TUBA1C, SLC22A15, ABCB11, IL6, GK5, SRM, ITGAD, CMPK2, GBX1, TBX20, SPEM1,
GPR83, NCSTN, AIMP2, SPINT4, PCDHAC1, UBR1, FZD4, CA9, TMEM212, ATP5F1B, NLRP5, TICAM1, RASL11B, C10orf90, ABCD1, ADAM2, SEMG1, VIT, MR1, OR56B4, TXNDC11, PDCD1, C19orf33, PRSS54, CALML6,
RAX2, DCUN1D2, SST, TMPRSS6, GRM6, ZNF423, COQ8B, TTLL12, LDLRAD2, ADAD1, ARID3A, C11orf16, GSTO2, KCNT1, IDH2, DLX1, FAM3A, CETP, SPMAP2L, KIF4B, MFGE8, NINJ1, MAGEA3, TUBB2B, GALNT9,
CYBB, C1orf185, FUOM, SH2D4B, LAMA4, TMEM139, C1orf210, SLC12A3, MISP3, BTNL8, RRH
